Organism: Homo sapiens
Source: Harmonizome dataset Tahoe Therapeutics Tahoe 100M Perturbation Atlas
Set type: drug perturbation
Association: gene-drug perturbation associations by differential expression of gene following drug perturbation
Measurement: gene expression by RNA-seq

Increased expression (100):
PDE4B, TMSB4X, EEF2, EEF1A1, B3GALT1, EZR, SOX6, GBE1, ENO1, ITGB1, SRRM2, FLNB, HSP90AB1, DLG1, AGAP1, NFAT5, HSP90AA1, HIVEP2, PDE4D, CRIM1, RPL3, RBMS3, AHNAK, RHOA, PDGFC,
SBF2, ZEB1, CPED1, PRELID2, PPP3CA, MKI67, BNIP3, CAMTA1, LPP, ANXA1, ADAM10, HNRNPU, FAT1, RPL26, BMP10, ZNF292, TGFBR3, SSBP2, ECT2, CD47, BMP2K, CALM2, ANKRD36, TTC28, BRD2,
YAP1, EVI5, RBPJ, RPS18, CAMK1D, DIAPH3, HSPA8, EIF4B, RAD18, PPP1R15A, DENND1A, RPS6, ANKRD12, SAMD4A, GNPDA1, APP, EPS8, CACNB4, MYOF, AMOTL2, UNC13A, NPM1, ZMIZ1, FAM13A, GLI2,
GOLGA4, CENPF, CITED2, HJURP, TM4SF1, NPAS2, ANKRD36B, DPYD, MATR3, SPTAN1, ANLN, SET, MAP3K14, TOP2A, HDAC9, TEAD1, MSI2, TBC1D22A, PTK2, MYL6, SMYD3, TJP1, KDM3A, MYO5C, SPTBN1

Decreased expression (100):
HSPA5, GAPDH, S100A6, STAT1, ERO1A, ACTG1, TPT1, PARP14, GARS1, TAF1D, PFN1, ANK2, RPLP0, RIGI, WSB1, DUSP6, GNAS, SCD, FTL, EIF2AK2, S100A4, HLA-B, TXNRD1, RPL35A, OSMR,
ZBTB20, IFI6, NF1, CCNI, PRDX2, COPB2, RBM39, RPL27A, EIF2S2, BBS9, WARS1, ZNFX1, RPS24, MT2A, NFE2L2, DOCK3, TMEM263, CYB5B, TNFRSF11B, SLC7A11, TAX1BP1, PNPT1, RPLP1, AGPAT3, RPL36A,
IFITM3, RPL13A, RPLP2, ARL6IP1, ZMYND8, TIMP1, RPL34, PLSCR1, RPS11, CAPN7, ARL15, ARPC5, EIF1, RPS21, ISG15, PIWIL1, MINDY2, HERC6, HIBCH, ETV5, IFITM1, BCAS3, HLA-E, EIF4G3, KPNB1,
TAPBP, TMEM123, IFIT3, KHDRBS1, CD55, MPP2, PHF14, VDAC1, ETV6, GFPT1, CFAP73, MAP3K2, ZNF207, TRIM56, UFM1, MBD5, IFI16, MTAP, MAP1LC3B, TMSB10, GNB1, STAU2, PPP1R9A, FAM193A, R3HDM1

Gene set: Finasteride_SNU-1
Finasteride perturbation in SNU-1 cell line (Tahoe Therapeutics)
